Organism: Homo sapiens
Source: Harmonizome dataset DeepCoverMOA Drug Mechanisms of Action
Set type: drug perturbation
Association: gene-small molecule associations by differential expression of gene following small molecule perturbation
Measurement: protein expression by mass spectrometry

High expression (100):
- C7 (complement C7)
- SLC16A10 (solute carrier family 16 member 10)
- H2AC18 (H2A clustered histone 18)
- RWDD2B (RWD domain containing 2B)
- C1orf50 (chromosome 1 open reading frame 50)
- ARID3B (AT-rich interaction domain 3B)
- CYBA (cytochrome b-245 alpha chain)
- B2M (beta-2-microglobulin)
- AKT1S1 (AKT1 substrate 1)
- EGR1 (early growth response 1)
- MED29 (mediator complex subunit 29)
- MED22 (mediator complex subunit 22)
- LAPTM4A (lysosomal protein transmembrane 4 alpha)
- KRT222 (keratin 222)
- ACOT8 (acyl-CoA thioesterase 8)
- MFAP3 (microfibril associated protein 3)
- EED (embryonic ectoderm development)
- TRAF3 (TNF receptor associated factor 3)
- TMEM64 (transmembrane protein 64)
- RUFY3 (RUN and FYVE domain containing 3)
- SP100 (SP100 nuclear body protein)
- FURIN (furin, paired basic amino acid cleaving enzyme)
- STK33 (serine/threonine kinase 33)
- NDEL1 (nudE neurodevelopment protein 1 like 1)
- E2F8 (E2F transcription factor 8)
- XBP1 (X-box binding protein 1)
- HOXA10 (homeobox A10)
- DNAJB5 (DnaJ heat shock protein family (Hsp40) member B5)
- CLN3 (CLN3 lysosomal/endosomal transmembrane protein, battenin)
- H2BC26 (H2B clustered histone 26)
- UQCRH (ubiquinol-cytochrome c reductase hinge protein)
- SRGAP3 (SLIT-ROBO Rho GTPase activating protein 3)
- NDUFB8 (NADH:ubiquinone oxidoreductase subunit B8)
- PDZD11 (PDZ domain containing 11)
- BBS9 (Bardet-Biedl syndrome 9)
- C12orf57 (chromosome 12 open reading frame 57)
- FAM171A2 (family with sequence similarity 171 member A2)
- ZNF628 (zinc finger protein 628)
- ENDOV (endonuclease V)
- ZNF623 (zinc finger protein 623)
- LSM3 (LSM3 homolog, U6 small nuclear RNA and mRNA degradation associated)
- ERVK3-1 (endogenous retrovirus group K3 member 1)
- CENPP (centromere protein P)
- ESAM (endothelial cell adhesion molecule)
- DPYSL2 (dihydropyrimidinase like 2)
- DESI1 (desumoylating isopeptidase 1)
- ANP32A (acidic nuclear phosphoprotein 32 family member A)
- SCLT1 (sodium channel and clathrin linker 1)
- PIM3 (Pim-3 proto-oncogene, serine/threonine kinase)
- GSE1 (Gse1 coiled-coil protein)
- NECAB3 (N-terminal EF-hand calcium binding protein 3)
- CNIH4 (cornichon family member 4)
- HSPA8 (heat shock protein family A (Hsp70) member 8)
- USP53 (ubiquitin specific peptidase 53)
- SEZ6L2 (seizure related 6 homolog like 2)
- F2RL1 (F2R like trypsin receptor 1)
- SPRED2 (sprouty related EVH1 domain containing 2)
- ABCA12 (ATP binding cassette subfamily A member 12)
- PDE5A (phosphodiesterase 5A)
- POTEE (POTE ankyrin domain family member E)
- BLOC1S5 (biogenesis of lysosomal organelles complex 1 subunit 5)
- CBR3 (carbonyl reductase 3)
- SGCB (sarcoglycan beta)
- ABLIM3 (actin binding LIM protein family member 3)
- FKRP (fukutin related protein)
- SLC16A7 (solute carrier family 16 member 7)
- LAMA5 (laminin subunit alpha 5)
- ZFP64 (ZFP64 zinc finger protein)
- FARP1 (FERM, ARH/RhoGEF and pleckstrin domain protein 1)
- STMN2 (stathmin 2)
- ENY2 (ENY2 transcription and export complex 2 subunit)
- DST (dystonin)
- EFCAB7 (EF-hand calcium binding domain 7)
- ZNF436 (zinc finger protein 436)
- METTL22 (methyltransferase 22, Kin17 lysine)
- CDC37 (cell division cycle 37, HSP90 cochaperone)
- MYOM2 (myomesin 2)
- SEMA4D (semaphorin 4D)
- BTBD7 (BTB domain containing 7)
- EIF4EBP1 (eukaryotic translation initiation factor 4E binding protein 1)
- EPB41L1 (erythrocyte membrane protein band 4.1 like 1)
- FAT3 (FAT atypical cadherin 3)
- GLI2 (GLI family zinc finger 2)
- FAM135B (family with sequence similarity 135 member B)
- KMT2E (lysine methyltransferase 2E (inactive))
- ALKBH5 (alkB homolog 5, RNA demethylase)
- TM7SF3 (transmembrane 7 superfamily member 3)
- TWF1 (twinfilin actin binding protein 1)
- DCTD (dCMP deaminase)
- APBA3 (amyloid beta precursor protein binding family A member 3)
- MARCKSL1 (MARCKS like 1)
- CRIP1 (cysteine rich protein 1)
- PSMB9 (proteasome 20S subunit beta 9)
- ENTPD7 (ectonucleoside triphosphate diphosphohydrolase 7)
- MTM1 (myotubularin 1)
- COL2A1 (collagen type II alpha 1 chain)
- NOTCH3 (notch receptor 3)
- FSIP2 (fibrous sheath interacting protein 2)
- HNRNPA2B1 (heterogeneous nuclear ribonucleoprotein A2/B1)
- UQCC6 (ubiquinol-cytochrome c reductase complex assembly factor 6)

Low expression (100):
- SBSN (suprabasin)
- AZGP1 (alpha-2-glycoprotein 1, zinc-binding)
- EPHA4 (EPH receptor A4)
- CELSR3 (cadherin EGF LAG seven-pass G-type receptor 3)
- TUB (TUB bipartite transcription factor)
- NEIL1 (nei like DNA glycosylase 1)
- TTLL4 (tubulin tyrosine ligase like 4)
- PRAME (PRAME nuclear receptor transcriptional regulator)
- FAM241B (family with sequence similarity 241 member B)
- PIP (prolactin induced protein)
- ANKRD18B (ankyrin repeat domain 18B)
- DNAH5 (dynein axonemal heavy chain 5)
- PISD (phosphatidylserine decarboxylase)
- ZNF12 (zinc finger protein 12)
- KMT5C (lysine methyltransferase 5C)
- PTPN18 (protein tyrosine phosphatase non-receptor type 18)
- SLC41A3 (solute carrier family 41 member 3)
- SLC6A17 (solute carrier family 6 member 17)
- GPR161 (G protein-coupled receptor 161)
- C5 (complement C5)
- KDM5B (lysine demethylase 5B)
- FBXW2 (F-box and WD repeat domain containing 2)
- FTL (ferritin light chain)
- COL6A3 (collagen type VI alpha 3 chain)
- INPP5J (inositol polyphosphate-5-phosphatase J)
- DNAJC22 (DnaJ heat shock protein family (Hsp40) member C22)
- RAP1B (RAP1B, member of RAS oncogene family)
- ADCY6 (adenylate cyclase 6)
- TPK1 (thiamin pyrophosphokinase 1)
- PRELID3B (PRELI domain containing 3B)
- ZNF337 (zinc finger protein 337)
- LCORL (ligand dependent nuclear receptor corepressor like)
- LRP4 (LDL receptor related protein 4)
- SBNO2 (strawberry notch homolog 2)
- GJC1 (gap junction protein gamma 1)
- LAMA2 (laminin subunit alpha 2)
- KLHL29 (kelch like family member 29)
- GPRC5C (G protein-coupled receptor class C group 5 member C)
- CDCA4 (cell division cycle associated 4)
- SPIN4 (spindlin family member 4)
- ZNF76 (zinc finger protein 76)
- LYSMD3 (LysM domain containing 3)
- CMPK2 (cytidine/uridine monophosphate kinase 2)
- UNC93B1 (unc-93B1 regulator of TLR signaling)
- GRK3 (G protein-coupled receptor kinase 3)
- ALDH8A1 (aldehyde dehydrogenase 8 family member A1)
- IL17RB (interleukin 17 receptor B)
- GXYLT1 (glucoside xylosyltransferase 1)
- CDIN1 (CDAN1 interacting nuclease 1)
- CCAR2 (cell cycle and apoptosis regulator 2)
- DOLK (dolichol kinase)
- ISG20 (interferon stimulated exonuclease gene 20)
- SP140 (SP140 nuclear body protein)
- RNF19B (ring finger protein 19B)
- HTT (huntingtin)
- NDFIP1 (Nedd4 family interacting protein 1)
- KCTD2 (potassium channel tetramerization domain containing 2)
- ARL8A (ARF like GTPase 8A)
- ATF1 (activating transcription factor 1)
- CCDC32 (coiled-coil domain containing 32)
- BCAS2 (BCAS2 pre-mRNA processing factor)
- STARD10 (StAR related lipid transfer domain containing 10)
- TASP1 (taspase 1)
- SLC35F3 (solute carrier family 35 member F3)
- PDK1 (pyruvate dehydrogenase kinase 1)
- NAGS (N-acetylglutamate synthase)
- SLC27A6 (solute carrier family 27 member 6)
- MYO15A (myosin XVA)
- TUBB4A (tubulin beta 4A class IVa)
- MCOLN3 (mucolipin TRP cation channel 3)
- NSUN3 (NOP2/Sun RNA methyltransferase 3)
- DIP2C (DIP2 acetate--CoA ligase C (putative))
- CCDC167 (coiled-coil domain containing 167)
- FKBPL (FKBP prolyl isomerase like)
- HTD2 (hydroxyacyl-thioester dehydratase type 2)
- ABAT (4-aminobutyrate aminotransferase)
- CCND3 (cyclin D3)
- OIP5 (Opa interacting protein 5)
- YIPF6 (Yip1 domain family member 6)
- GNAZ (G protein subunit alpha z)
- SLC16A6 (solute carrier family 16 member 6)
- MFSD8 (major facilitator superfamily domain containing 8)
- TMTC2 (transmembrane O-mannosyltransferase targeting cadherins 2)
- GPN3 (GPN-loop GTPase 3)
- CERK (ceramide kinase)
- WDR7 (WD repeat domain 7)
- CACNB3 (calcium voltage-gated channel auxiliary subunit beta 3)
- STEAP2 (STEAP2 metalloreductase)
- SNTB1 (syntrophin beta 1)
- TCEAL8 (transcription elongation factor A like 8)
- PTGES (prostaglandin E synthase)
- TEX30 (testis expressed 30)
- ARGLU1 (arginine and glutamate rich 1)
- PLEKHG6 (pleckstrin homology and RhoGEF domain containing G6)
- PRG4 (proteoglycan 4)
- NHP2 (NHP2 ribonucleoprotein)
- ZBED6 (zinc finger BED-type containing 6)
- PIK3CD (phosphatidylinositol-4,5-bisphosphate 3-kinase catalytic subunit delta)
- TNFAIP1 (TNF alpha induced protein 1)
- CFAP418 (cilia and flagella associated protein 418)

Set: Alfuzosin
A tetrahydrofuranol that has formula C19H27N5O4. (Chemical Entities of Biological Interest Ontology, CHEBI_51141)
Link: https://pubchem.ncbi.nlm.nih.gov/compound/2092
